Organism: Homo sapiens
Source: Enrichr library LINCS L1000 Chem Pert
Set type: genes differentially expressed after treatment with a drug or compound
Resource: https://clue.io/

Up-regulated or higher (34):
- NOP14-AS1 (NOP14 antisense RNA 1)
- CLN3 (CLN3 lysosomal/endosomal transmembrane protein, battenin)
- LOXL1 (lysyl oxidase like 1)
- CDC42EP1 (CDC42 effector protein 1)
- APOE (apolipoprotein E)
- ULK2 (unc-51 like autophagy activating kinase 2)
- H2BC8 (H2B clustered histone 8)
- KRIT1 (KRIT1 ankyrin repeat containing)
- UBR7 (ubiquitin protein ligase E3 component n-recognin 7)
- CPNE6 (copine 6)
- CDC42EP4 (CDC42 effector protein 4)
- HEXIM1 (HEXIM P-TEFb complex subunit 1)
- UTP25 (UTP25 small subunit processome component)
- DDAH1 (dimethylarginine dimethylaminohydrolase 1)
- STK38 (serine/threonine kinase 38)
- ZNF493 (zinc finger protein 493)
- CYP1A2 (cytochrome P450 family 1 subfamily A member 2)
- CNPPD1 (cyclin Pas1/PHO80 domain containing 1)
- IL6ST (interleukin 6 cytokine family signal transducer)
- LIG3 (DNA ligase 3)
- LIMCH1 (LIM and calponin homology domains 1)
- KNG1 (kininogen 1)
- SH3BP5 (SH3 domain binding protein 5)
- CASKIN2 (CASK interacting protein 2)
- DGCR6L (DiGeorge syndrome critical region gene 6 like)
- ADH5 (alcohol dehydrogenase 5 (class III), chi polypeptide)
- AURKA (aurora kinase A)
- AASS (aminoadipate-semialdehyde synthase)
- CLCNKB (chloride voltage-gated channel Kb)
- POLR2B (RNA polymerase II subunit B)
- CD320 (CD320 molecule)
- COMMD8 (COMM domain containing 8)
- DDB2 (damage specific DNA binding protein 2)
- ABCC5 (ATP binding cassette subfamily C member 5)

Down-regulated or lower (57):
ACOT13 ACVR2B ANKRD27 APAF1 APBA1 AQP1 ARHGAP25 ARMC8 ASB1 ATP5MJ ATP6V0E1 BAD BCAT2 BTN3A1 CALM1 CAPRIN1 CASP1 CASP10 CCDC33 CCDC40 CCT8L2 CD47 CD84 CENPM CIB2
COL5A1 DAXX DCP1A DCPS DENR DMWD DNASE2 EGFR ELMO1 EPB41L1 EPOR FRAT1 FRAT2 GOLGB1 GPATCH3 GPR25 GSTA1 GUCA2B GULP1 HGF HROB ITGB5 MYL9 NALF2 OXCT1
PRUNE1 PSME2 RPN1 SGCB TFDP1 TSPOAP1 ZNF862

Gene list: CPC006 MCF7 6H-gemcitabine-0.08
